GZMM
Homo sapiens, Harmonizome dataset LINCS L1000 CMAP CRISPR Knockout Consensus Signatures

granzyme M (lymphocyte met-ase 1). Human natural killer (NK) cells and activated lymphocytes express and store a distinct subset of neutral serine proteases together with proteoglycans and other immune effector molecules in large cytoplasmic granules. These serine proteases are collectively termed granzymes and include 4 distinct gene products: granzyme A, granzyme B, granzyme H, and the protein encoded by this gene, granzyme M. Two transcript variants encoding different isoforms have been found for this gene. [provided by RefSeq, Apr 2012] (NCBI Entrez Gene Database, 3004)

Link: https://ncbi.nlm.nih.gov/gene/3004
Set type: gene perturbation
Association: gene-gene associations by differential expression of gene A following perturbation of gene B
Measurement: gene expression by L1000 assay

Increased expression (250):
SLPI, COG7, S100A9, SSBP2, S100A8, RNF167, CD59, CLTB, AQP3, TPM4, CYP4B1, TNFSF10, FGG, ARID4A, GNAS, PHLDA1, PEG10, TFPI, PEG3, MSMO1, ZFP36L1, SCEL, CEACAM6, PLK1, CRABP2,
IFITM1, FXYD3, TACSTD2, BCL3, SCNN1A, KRT10, TMEM45A, FGFBP1, CCL20, BST2, AK4, TSPAN13, LAMP3, SLC6A14, RNASE1, TMED9, RSL1D1, ACP5, TIMM8B, ETFB, CP, NMU, RRAGA, IFITM3, GSTA4,
S100A2, CTSC, SFRP1, TREM1, IGLL1, WDR7, POLR2L, TM4SF1, GPRC5A, PLSCR3, SST, CRK, GUK1, NUDT9, FLRT3, ARG1, REEP5, CYP1A1, CYBRD1, HTRA1, PTPRZ1, GUCY1A1, ENC1, GM2A, CD74,
ATP1A1, IGFBP2, MUC5AC, SEPTIN9, IFI44, JPT1, SULT1A1, H1-2, COPS7A, PITX1, WASL, FABP5, YAP1, MLF2, PRSS8, TAGLN2, PSMA7, STOM, H2AC6, UQCRFS1, SELENOP, HOPX, SCNN1B, ANXA3, GDE1,
G6PD, AKR1B10, IFI44L, GABRP, PI3, ZNF185, ZNF593, CCL15, TUBA1A, NDUFAB1, CLEC2B, MVP, KYNU, RAB38, MAFB, BCL2A1, KMO, TNIP1, ACTN1, EFEMP1, PPBP, LGALS13, DEFB1, ARRB2, PLAT,
IL1RN, CHCHD2, LSP1, NEU1, LDB2, ADORA2B, SMARCD2, CITED2, RPN2, PHB2, PLVAP, GALNT6, LTF, LCN2, DNMT3A, PSMD8, INHBB, TEAD4, SNRPD2, SOX11, TGFB1, NFATC3, MAGT1, RPS26, NIBAN1,
C7, STK17A, ZNF91, RPL36, EPHX1, NCF2, MPZL2, MSR1, MRPS16, LYVE1, CIB1, TUBA4A, FLNA, CAPZB, VAPA, MRPL57, PRKAR2B, COL4A5, ELK3, CTSD, FKBP10, LPAR6, SPINK5, C1orf54, GPX3,
RAB5IF, NOP10, H2BC5, PLIN2, RGL1, CD52, IGFBP4, IL6ST, CTDSPL, ARF3, ISG15, SH3BGR, KRT13, LZTS3, GANAB, ITGAE, EPAS1, CLCA2, SLC44A4, HIKESHI, NSG1, MRTFB, NUPR1, PDZD2, FXYD6,
S100A14, HSD11B2, DLST, DCK, GPC3, NR2F2, CYB5A, PPID, SULT1A2, BAX, VKORC1, SLC25A11, FOXG1, TGM2, GNB2, LY96, SDC2, MYD88, ENSA, NPY1R, NREP, EHF, SLC2A1, ISG20L2, GUCY1B1,
F2RL1, FLRT2, BCAT2, PLIN3, PLK2, NDUFA3, PLBD1, DEFA4, ERGIC3, HAX1, PRMT1, EIF3K, POLR2G, ABHD17A, ZNF467, SOWAHC, F2R, THBS1, TCF21, MARCO, SPRR1B, LYPD3, PIP5K1A, WASF1, TRIP10

Decreased expression (249):
HERPUD1, MAP7, CHAC1, BHLHE41, CTSZ, TXLNA, NTRK2, TPSAB1, AKAP8, SCD5, DDAH1, GNG11, SPOCK1, MAP3K5, SCGB1D2, SFRP4, TBX3, CRISPLD2, COL11A1, SULF1, GRIA2, RAB40B, ZBTB20, TFF3, MYB,
LGR5, ADIRF, PMP22, CDH17, MTCL1, GOLGA8A, DDX21, NID2, PCDH9, KBTBD11, EEF1A2, SLC27A2, PTCH1, SRGN, LOXL1, ALDH1A1, AMIGO2, OPHN1, TACC1, SEL1L3, SEMA6A, BTF3P11, POSTN, DSP, S100A10,
KANK1, NNMT, INSR, NCOA2, COL15A1, KDM5D, MET, QPCT, TPD52L1, CBX1, MFAP3L, SPRY2, ELANE, CYP1B1, DACH1, SLC30A1, MELK, TFF1, PHIP, CES3, BICC1, COMP, ZEB1, PCSK1, AGR2,
ZBTB18, HEPH, CTBP2, TEX10, STC2, AXL, KCNJ16, GMPR, C1S, TOB2, NTS, OGT, ACSL5, VCAM1, PDGFRA, VPS13C, ALCAM, ENAH, USH1C, CASP2, PNISR, PTGDS, LONP2, GNG12, GLOD4,
ANKRD11, PGGHG, DNAJC6, LUC7L3, UGT8, NRCAM, SGK1, CLU, SIK1, RHOB, AEBP1, ID2, TP63, MYBL1, CPA3, BEX1, ABCC4, CSGALNACT1, SLC26A2, WEE1, SLC35D1, NFASC, RBM25, CXCL11, DAB2,
PRRG1, EIF6, PSAT1, CYBA, CEP55, HOXB7, FEM1B, SH3BP4, TOB1, UGT2B17, SLC3A1, PDZK1, PPFIBP2, CEMIP, COQ8A, KRT20, SLC38A1, CEP170, ANXA13, SATB2, ANXA1, ADAM12, TMEM176B, PAQR6, REV1,
JCHAIN, SECISBP2L, APOD, CCN3, CXCL9, IRS2, ZWINT, APLP2, FBLN1, ACSM3, AGPAT5, MICAL3, SLC7A11, HNRNPA2B1, PRKCA, NECTIN3, OLFM4, RASA4, HNRNPH1, ITGBL1, BMP6, ATP1B1, SIRT3, ZDHHC11, HELLS,
NOTCH2NLA, BTAF1, B3GAT1, JAK2, TAF5, ADAMTS1, MMP3, LRRC15, CKS2, PDK4, HMGCS2, WARS1, PNN, ANXA5, CTNNB1, HGF, COL8A2, HSPB8, HNRNPA1, ZDHHC17, COL10A1, FGFR1, RANBP2, MTMR11, COL6A1,
TBL1XR1, NFATC1, RRM2, CDK5RAP3, PTP4A2, OVGP1, TARDBP, MMP12, ALDH2, LTBP2, EFR3A, REG1A, BCL2L14, PRUNE2, SEPTIN11, KCNJ2, CD8A, RHOBTB3, COL3A1, SCN3A, COL6A2, FADS3, NACC2, ST18, INHBA,
DKFZP586I1420, CXCL5, TPD52, LRP8, COL14A1, RRS1, COL1A2, TSHR, C3orf52, VAMP1, ENTREP1, IKBKE, CPS1, TYMS, SEL1L, TENM1, CLCN7, METRN, CLIP3, SPATA20, PTPRE, PCP4, NOTCH2, SLC36A1
